Gene list: CRCGN015_MCF10A_48H:J15
Species: Homo sapiens
Database: Harmonizome dataset Carcinogenome Chemical Perturbation Carcinogenicity Signatures
Description: n-nitrosodiethylamine 11.14 um perturbation at 48 h in MCF10A (Carcinogenome)
Set type: small molecule perturbation
Association: gene-small molecule perturbation associations by differential expression of gene following small molecule perturbation
Measurement: gene expression by L1000 assay

Increased expression (3):
- ZNF318 (zinc finger protein 318)
- SRC (SRC proto-oncogene, non-receptor tyrosine kinase)
- AARS1 (alanyl-tRNA synthetase 1)

Decreased expression (7):
DNAJA3, NRIP1, EIF5, TNIP1, WASHC4, HEATR1, TM9SF3
